LJP005 MCF10A 24H-torin-2-0.12
Homo sapiens, Enrichr library LINCS L1000 Chem Pert

Set type: genes differentially expressed after treatment with a drug or compound
Resource: https://clue.io/

Up-regulated or higher (92):
- A2M (alpha-2-macroglobulin)
- ACKR3 (atypical chemokine receptor 3)
- ADAM28 (ADAM metallopeptidase domain 28)
- AKR1C1 (aldo-keto reductase family 1 member C1)
- AMIGO2 (adhesion molecule with Ig like domain 2)
- APOD (apolipoprotein D)
- BTG1 (BTG anti-proliferation factor 1)
- CA12 (carbonic anhydrase 12)
- CBLB (Cbl proto-oncogene B)
- CCNG2 (cyclin G2)
- CD84 (CD84 molecule)
- CPM (carboxypeptidase M)
- CREBL2 (cAMP responsive element binding protein like 2)
- CST1 (cystatin SN)
- CYP2B7P (cytochrome P450 family 2 subfamily B member 7, pseudogene)
- DARS1 (aspartyl-tRNA synthetase 1)
- DHRS3 (dehydrogenase/reductase 3)
- DKK3 (dickkopf Wnt signaling pathway inhibitor 3)
- DNAJB2 (DnaJ heat shock protein family (Hsp40) member B2)
- EGFR (epidermal growth factor receptor)
- ELMO1 (engulfment and cell motility 1)
- ENO2 (enolase 2)
- F13A1 (coagulation factor XIII A chain)
- FAM50A (family with sequence similarity 50 member A)
- FBLN1 (fibulin 1)
- FEZ1 (fasciculation and elongation protein zeta 1)
- FOSB (FosB proto-oncogene, AP-1 transcription factor subunit)
- GALC (galactosylceramidase)
- GAS6 (growth arrest specific 6)
- GDI1 (GDP dissociation inhibitor 1)
- GPNMB (glycoprotein nmb)
- GSN (gelsolin)
- IDS (iduronate 2-sulfatase)
- IFITM1 (interferon induced transmembrane protein 1)
- IGBP1 (immunoglobulin binding protein 1)
- IGFBP7 (insulin like growth factor binding protein 7)
- IL7 (interleukin 7)
- INPP4B (inositol polyphosphate-4-phosphatase type II B)
- IRF9 (interferon regulatory factor 9)
- ISG20 (interferon stimulated exonuclease gene 20)
- ITGAV (integrin subunit alpha V)
- ITGBL1 (integrin subunit beta like 1)
- KDM3A (lysine demethylase 3A)
- KLHL24 (kelch like family member 24)
- KRT19 (keratin 19)
- KYNU (kynureninase)
- LAMC2 (laminin subunit gamma 2)
- LTBP1 (latent transforming growth factor beta binding protein 1)
- LTBP2 (latent transforming growth factor beta binding protein 2)
- LXN (latexin)
- MAF (MAF bZIP transcription factor)
- MAFF (MAF bZIP transcription factor F)
- MAGEA3 (MAGE family member A3)
- MAGEA6 (MAGE family member A6)
- MAOA (monoamine oxidase A)
- MAP1B (microtubule associated protein 1B)
- MME (membrane metalloendopeptidase)
- MXRA5 (matrix remodeling associated 5)
- NT5E (5'-nucleotidase ecto)
- NUPR1 (nuclear protein 1, transcriptional regulator)
- OPTN (optineurin)
- PGLS (6-phosphogluconolactonase)
- PIK3IP1 (phosphoinositide-3-kinase interacting protein 1)
- PLCB1 (phospholipase C beta 1)
- PLPP3 (phospholipid phosphatase 3)
- POLD4 (DNA polymerase delta 4, accessory subunit)
- PTK2B (protein tyrosine kinase 2 beta)
- PTN (pleiotrophin)
- RBKS (ribokinase)
- RGCC (regulator of cell cycle)
- SAT1 (spermidine/spermine N1-acetyltransferase 1)
- SERPINA3 (serpin family A member 3)
- SERPINF1 (serpin family F member 1)
- SLC67A1 (solute carrier family 67 member 1)
- SLCO2A1 (solute carrier organic anion transporter family member 2A1)
- SOX4 (SRY-box transcription factor 4)
- SPATA20 (spermatogenesis associated 20)
- SRC (SRC proto-oncogene, non-receptor tyrosine kinase)
- STC1 (stanniocalcin 1)
- TGM2 (transglutaminase 2)
- TP53I3 (tumor protein p53 inducible protein 3)
- TPP1 (tripeptidyl peptidase 1)
- TSC22D3 (TSC22 domain family member 3)
- VAT1 (vesicle amine transport 1)
- VCAN (versican)
- VEGFA (vascular endothelial growth factor A)
- VNN1 (vanin 1)
- WNT5B (Wnt family member 5B)
- XIST (X inactive specific transcript)
- YPEL5 (yippee like 5)
- ZBTB16 (zinc finger and BTB domain containing 16)
- ZNF91 (zinc finger protein 91)

Down-regulated or lower (119):
- KIF18B (kinesin family member 18B)
- GCH1 (GTP cyclohydrolase 1)
- UBE2S (ubiquitin conjugating enzyme E2 S)
- SLPI (secretory leukocyte peptidase inhibitor)
- CDH1 (cadherin 1)
- LIG1 (DNA ligase 1)
- LRRC59 (leucine rich repeat containing 59)
- PLEKHM1 (pleckstrin homology and RUN domain containing M1)
- PCNA (proliferating cell nuclear antigen)
- FEN1 (flap structure-specific endonuclease 1)
- PBK (PDZ binding kinase)
- TYMS (thymidylate synthetase)
- TACC3 (transforming acidic coiled-coil containing protein 3)
- CHEK2 (checkpoint kinase 2)
- MCM5 (minichromosome maintenance complex component 5)
- DEPDC1 (DEP domain containing 1)
- KIF20A (kinesin family member 20A)
- STMN1 (stathmin 1)
- CCT5 (chaperonin containing TCP1 subunit 5)
- GAL (galanin and GMAP prepropeptide)
- BIRC5 (baculoviral IAP repeat containing 5)
- RFC3 (replication factor C subunit 3)
- LSM4 (LSM4 homolog, U6 small nuclear RNA and mRNA degradation associated)
- CDCA4 (cell division cycle associated 4)
- TFDP1 (transcription factor Dp-1)
- AURKA (aurora kinase A)
- POLR3K (RNA polymerase III subunit K)
- NOP56 (NOP56 ribonucleoprotein)
- TMPO (thymopoietin)
- ZWINT (ZW10 interacting kinetochore protein)
- BDH1 (3-hydroxybutyrate dehydrogenase 1)
- NDC1 (NDC1 transmembrane nucleoporin)
- PHB1 (prohibitin 1)
- SMC2 (structural maintenance of chromosomes 2)
- GINS1 (GINS complex subunit 1)
- PLK1 (polo like kinase 1)
- SPDL1 (spindle apparatus coiled-coil protein 1)
- PFAS (phosphoribosylformylglycinamidine synthase)
- TMX2 (thioredoxin related transmembrane protein 2)
- QDPR (quinoid dihydropteridine reductase)
- SACS (sacsin molecular chaperone)
- RFC4 (replication factor C subunit 4)
- MYBL2 (MYB proto-oncogene like 2)
- CDC20 (cell division cycle 20)
- MCM6 (minichromosome maintenance complex component 6)
- TUBG1 (tubulin gamma 1)
- TMEM97 (transmembrane protein 97)
- MELK (maternal embryonic leucine zipper kinase)
- CKS2 (CDC28 protein kinase regulatory subunit 2)
- KPNA2 (karyopherin subunit alpha 2)
- IFRD2 (interferon related developmental regulator 2)
- DNAJA1 (DnaJ heat shock protein family (Hsp40) member A1)
- DLK1 (delta like non-canonical Notch ligand 1)
- PRMT1 (protein arginine methyltransferase 1)
- ADI1 (acireductone dioxygenase 1)
- MCM7 (minichromosome maintenance complex component 7)
- NCAPG (non-SMC condensin I complex subunit G)
- CDKN3 (cyclin dependent kinase inhibitor 3)
- TRIP13 (thyroid hormone receptor interactor 13)
- SKP2 (S-phase kinase associated protein 2)
- DTL (denticleless E3 ubiquitin protein ligase adapter)
- CEP55 (centrosomal protein 55)
- ABCE1 (ATP binding cassette subfamily E member 1)
- MCM10 (minichromosome maintenance 10 replication initiation factor)
- ANXA3 (annexin A3)
- GALNT3 (polypeptide N-acetylgalactosaminyltransferase 3)
- CENPA (centromere protein A)
- PARP2 (poly(ADP-ribose) polymerase 2)
- CDK1 (cyclin dependent kinase 1)
- STIP1 (stress induced phosphoprotein 1)
- SMC4 (structural maintenance of chromosomes 4)
- LBR (lamin B receptor)
- MAK16 (MAK16 homolog)
- BUB1 (BUB1 mitotic checkpoint serine/threonine kinase)
- MYCBP (MYC binding protein)
- TSPAN8 (tetraspanin 8)
- HMGB1 (high mobility group box 1)
- CKS1B (CDC28 protein kinase regulatory subunit 1B)
- SDF2L1 (stromal cell derived factor 2 like 1)
- CDC6 (cell division cycle 6)
- H2AX (H2A.X variant histone)
- ELP1 (elongator acetyltransferase complex subunit 1)
- ATAD2 (ATPase family AAA domain containing 2)
- UBR7 (ubiquitin protein ligase E3 component n-recognin 7)
- ANP32E (acidic nuclear phosphoprotein 32 family member E)
- PFKM (phosphofructokinase, muscle)
- RRM2 (ribonucleotide reductase regulatory subunit M2)
- SRSF3 (serine and arginine rich splicing factor 3)
- PSAT1 (phosphoserine aminotransferase 1)
- ATP1B1 (ATPase Na+/K+ transporting subunit beta 1)
- H4C3 (H4 clustered histone 3)
- MCAM (melanoma cell adhesion molecule)
- NCAPG2 (non-SMC condensin II complex subunit G2)
- CSE1L (chromosome segregation 1 like)
- CCNA2 (cyclin A2)
- IARS1 (isoleucyl-tRNA synthetase 1)
- PRPF4 (pre-mRNA splicing tri-snRNP complex factor PRPF4)
- MCM4 (minichromosome maintenance complex component 4)
- HSPD1 (heat shock protein family D (Hsp60) member 1)
- KIF14 (kinesin family member 14)
- USP1 (ubiquitin specific peptidase 1)
- PHLDA1 (pleckstrin homology like domain family A member 1)
- TSPAN13 (tetraspanin 13)
- CD24 (CD24 molecule)
- DLGAP5 (DLG associated protein 5)
- RFC2 (replication factor C subunit 2)
- TK1 (thymidine kinase 1)
- ASF1B (anti-silencing function 1B histone chaperone)
- PPIF (peptidylprolyl isomerase F)
- VRK1 (VRK serine/threonine kinase 1)
- MKI67 (marker of proliferation Ki-67)
- FABP5 (fatty acid binding protein 5)
- MCM3 (minichromosome maintenance complex component 3)
- RAE1 (ribonucleic acid export 1)
- EZH2 (enhancer of zeste 2 polycomb repressive complex 2 subunit)
- MAD2L1 (mitotic arrest deficient 2 like 1)
- GINS2 (GINS complex subunit 2)
- PAICS (phosphoribosylaminoimidazole carboxylase and phosphoribosylaminoimidazolesuccinocarboxamide synthase)
- DBF4 (DBF4-CDC7 kinase regulatory subunit)
